Organism: Homo sapiens
Source: Harmonizome dataset CMAP Signatures of Differentially Expressed Genes for Small Molecules
Set type: small molecule perturbation
Association: gene-small molecule associations by differential expression of gene following small molecule perturbation
Measurement: gene expression by microarray

Increased expression (100):
- ACACB (acetyl-CoA carboxylase beta)
- AKR1C1 (aldo-keto reductase family 1 member C1)
- ALDH6A1 (aldehyde dehydrogenase 6 family member A1)
- APBB2 (amyloid beta precursor protein binding family B member 2)
- APH1B (aph-1B gamma-secretase subunit)
- ARHGEF11 (Rho guanine nucleotide exchange factor 11)
- ARIH2 (ariadne RBR E3 ubiquitin protein ligase 2)
- ATF6 (activating transcription factor 6)
- BABAM2 (BRISC and BRCA1 A complex member 2)
- BPIFA1 (BPI fold containing family A member 1)
- C2CD2L (C2CD2 like)
- CACFD1 (calcium channel flower domain containing 1)
- CAP2 (cyclase associated actin cytoskeleton regulatory protein 2)
- CCNG2 (cyclin G2)
- CCZ1 (CCZ1 vacuolar protein trafficking and biogenesis associated)
- CD1A (CD1a molecule)
- CD3E (CD3 epsilon subunit of T-cell receptor complex)
- CDIPT (CDP-diacylglycerol--inositol 3-phosphatidyltransferase)
- CDK10 (cyclin dependent kinase 10)
- CDK19 (cyclin dependent kinase 19)
- CEP41 (centrosomal protein 41)
- CER1 (cerberus 1, DAN family BMP antagonist)
- CETN1 (centrin 1)
- CHN2 (chimerin 2)
- CLEC1A (C-type lectin domain family 1 member A)
- CLSPN (claspin)
- CRKL (CRK like proto-oncogene, adaptor protein)
- CTNS (cystinosin, lysosomal cystine transporter)
- CYB561 (cytochrome b561)
- DECR2 (2,4-dienoyl-CoA reductase 2)
- DSTYK (dual serine/threonine and tyrosine protein kinase)
- DTNA (dystrobrevin alpha)
- EFNA5 (ephrin A5)
- ENTREP1 (endosomal transmembrane epsin interactor 1)
- ERG28 (ergosterol biosynthesis 28 homolog)
- ERN2 (endoplasmic reticulum to nucleus signaling 2)
- FNTB (farnesyltransferase, CAAX box, subunit beta)
- FOXN3 (forkhead box N3)
- FSCN3 (fascin actin-bundling protein 3)
- GM2A (ganglioside GM2 activator)
- GSK3A (glycogen synthase kinase 3 alpha)
- HMX1 (H6 family homeobox 1)
- HNRNPD (heterogeneous nuclear ribonucleoprotein D)
- HTR4 (5-hydroxytryptamine receptor 4)
- ING4 (inhibitor of growth family member 4)
- INHBC (inhibin subunit beta C)
- JAK2 (Janus kinase 2)
- KCNAB1 (potassium voltage-gated channel subfamily A regulatory beta subunit 1)
- KCNJ5 (potassium inwardly rectifying channel subfamily J member 5)
- KLHL1 (kelch like family member 1)
- KRCC1 (lysine rich coiled-coil 1)
- LHX3 (LIM homeobox 3)
- LINC00312 (long independently transcribed non-coding RNA 312)
- LOC100131510
- LOC399491
- LRRC15 (leucine rich repeat containing 15)
- LRRC41 (leucine rich repeat containing 41)
- MBD3 (methyl-CpG binding domain protein 3)
- MISP (mitotic spindle positioning)
- MR1 (major histocompatibility complex, class I-related)
- MYO1B (myosin IB)
- MYOC (myocilin)
- N4BP2L1 (NEDD4 binding protein 2 like 1)
- NET1 (neuroepithelial cell transforming 1)
- NMT1 (N-myristoyltransferase 1)
- NOS1 (nitric oxide synthase 1)
- NQO1 (NAD(P)H quinone dehydrogenase 1)
- OASL (2'-5'-oligoadenylate synthetase like)
- PCDHGB5 (protocadherin gamma subfamily B, 5)
- PRDM4 (PR/SET domain 4)
- PRIM2 (DNA primase subunit 2)
- PRKAG1 (protein kinase AMP-activated non-catalytic subunit gamma 1)
- PSIP1 (PC4 and SRSF1 interacting protein 1)
- PSMD9 (proteasome 26S subunit, non-ATPase 9)
- PXN (paxillin)
- RLBP1 (retinaldehyde binding protein 1)
- RMND5B (required for meiotic nuclear division 5 homolog B)
- ROCK2 (Rho associated coiled-coil containing protein kinase 2)
- SCNN1A (sodium channel epithelial 1 subunit alpha)
- SH3BP2 (SH3 domain binding protein 2)
- SIDT2 (SID1 transmembrane family member 2)
- SIRT6 (sirtuin 6)
- SLC25A40 (solute carrier family 25 member 40)
- SLC31A2 (solute carrier family 31 member 2)
- SLN (sarcolipin)
- SPOCK2 (SPARC (osteonectin), cwcv and kazal like domains proteoglycan 2)
- SSH1 (slingshot protein phosphatase 1)
- TAF12 (TATA-box binding protein associated factor 12)
- TCAF1 (TRPM8 channel associated factor 1)
- TESK2 (testis associated actin remodelling kinase 2)
- TIAM2 (TIAM Rac1 associated GEF 2)
- TMEM184B (transmembrane protein 184B)
- TNFSF9 (TNF superfamily member 9)
- VPS33B (VPS33B late endosome and lysosome associated)
- WWP2 (WW domain containing E3 ubiquitin protein ligase 2)
- YPEL1 (yippee like 1)
- ZBTB20 (zinc finger and BTB domain containing 20)
- ZCCHC24 (zinc finger CCHC-type containing 24)
- ZFYVE9 (zinc finger FYVE-type containing 9)
- ZNF175 (zinc finger protein 175)

Decreased expression (100):
ARHGAP45 DAZAP1 NPM3 ARRB1 SLC10A3 DNAJC2 MRPL33 HDAC9 UBIAD1 AP1G2 PRMT7 CA5BP1 GPR18 LRFN4 HDAC5 CCL2 SCO2 STEAP3 IRF2BP1 TRABD SLC29A2 MMACHC UNC93B1 TNS3 PTCD2
UBE2E1 WDR3 CHST12 FOXRED2 ATXN2 MYBBP1A NVL TWNK DDX21 CBR1 PMM2 STN1 CYSLTR2 E2F6 DYNLL1 SMPDL3A GEMIN6 ASB13 MED4 FCHO1 MFHAS1 TOE1 WDR43 DUSP2 PFAS
ENTR1 CLN6 USP39 CA6 ACD TIMM22 PAK1IP1 HSPA8 MAPKBP1 LAS1L WDR46 EMP2 DENND4A SERINC5 MFSD12 YJU2 GBA1LP DLEU2 IFITM3 TMPRSS6 ZNF185 RBMS3 ACTN4 POLR1G PIBF1
PELP1 HSPB1 ERF MT1HL1 SLC1A3 DIXDC1 IRF8 PPIEL ITPKB USP20 USP48 SREBF1 TET3 ZNRD2 CYBRD1 BIK RRP9 MRTO4 PUS7 CCDC86 SH3GL1 GCNT1 TFB2M BSCL2 SLAMF7

Gene list: 1,5-isoquinolinediol-543
